# MCF7 CARMOFUR 10NM 24H

Organism: Homo sapiens
Source: Enrichr library Sciplex Drug Perturbation Signatures 2025
Set type: genes differentially expressed after treatment with a drug or compound
Resource: https://jaspar.elixir.no/

Up-regulated or higher (500):
AAK1, ABLIM1, ABTB2, ACBD6, ADAM17, ADAR, ADCY9, ADGRA3, ADIPOR2, AGR2, AHCYL2, AHNAK, AKAP13, AKAP8, ALMS1, ANAPC16, ANKRD28, ANKRD44, ANKRD50, ANP32B, AOPEP, AP3B1, AP4E1, APBB2, APOD,
ARHGAP12, ARHGAP35, ARHGAP5, ARID3A, ARPC4-TTLL3, ARPC5, ARTN, ASXL1, ATAD2B, ATP13A1, ATP5MG, ATPAF1, AVL9, BARD1, BAZ1A, BAZ1B, BCAS2, BCAS4, BLVRB, BMP7, BMPR1A, BPTF, BRD2, BRI3BP, C2CD5,
CALR, CAMK1D, CAND1, CCDC125, CCDC85B, CCDC85C, CCL5, CCNA2, CCNY, CCSER2, CCT7, CD81, CDK13, CDK19, CDYL2, CEBPZOS, CELF1, CERS2, CERS6, CHD4, CHURC1-FNTB, CLIP1, CLOCK, CLTC, CMTM8,
CNNM2, CNOT2, COBLL1, COL18A1, COL4A5, COX6A1, COX8A, CRACD, CRK, CSDE1, CSE1L, CSNK1A1, CTNND2, DAND5, DCAF7, DCAKD, DDX17, DDX6, DEK, DHX9, DIP2B, DLG5, DNAJB14, DNAJC11, DNAJC5,
DNMBP, DPP3, DPP8, DSCAM, DSPP, DST, DYNC1H1, DYNC1LI2, EEF1D, EEF2, EIF2A, EIF2AK1, EIF3B, EIF3E, EIF3K, EIF4G3, EIF5, ELOVL6, ELP2, ENO1, ENPEP, EPC2, EPRS1, EPS15, ERBB3,
ERC1, ESR1, EVL, EXOC4, EXOC6B, EYA3, EZH2, FAF2, FAM120A, FAM217B, FANCL, FARP2, FBXL18, FCHSD2, FGD4, FLNA, FOXO3, FRAS1, FREM2, FTH1, FUS, GABPB1, GALNT1, GATAD1, GCFC2,
GFRA1, GGA3, GLG1, GLI3, GNAS, GNB2, GNGT1, GNPTAB, GOLPH3, GPBP1L1, GPC6, GPD2, GPHN, GPR137C, GREB1, GSE1, GSK3B, GTF2I, GTF3C4, GYS1, HELZ, HIKESHI, HIP1, HIVEP1, HLCS,
HM13, HMCN1, HNRNPL, HSP90AA1, HSP90AB1, HSP90B1, HSPA9, HSPD1, HSPH1, IL4R, ILF3, IREB2, ITCH, ITPR2, ITPRID2, JMJD1C, KAT6B, KAZN, KDELR1, KDM2A, KDM6A, KIAA0586, KIAA1217, KIAA1958, KIDINS220,
KIF13A, KPNA4, LAMTOR1, LCOR, LMBR1, LRIF1, LRRC8B, LY6E, MACF1, MACO1, MACROD2, MAN1A2, MAP2K1, MAP2K2, MAP3K9, MAP4K3, MAPK9, MAPKAP1, MARCHF6, MARF1, MARK3, MARVELD2, MAVS, MBNL3, MBOAT7,
MBTD1, MED13, MED13L, MED27, METTL16, METTL2A, MGA, MGMT, MIB1, MIPOL1, MKI67, MLEC, MLLT10, MLPH, MOCOS, MRPL13, MRPS18B, MTDH, MTPN, MYBL1, MYBL2, MYO5C, MYOF, N4BP2L2, NAA50,
NAP1L1, NAP1L4, NAXE, NBAS, NCAM2, NCAPG2, NIPAL1, NIPAL2, NLN, NOL10, NONO, NPM1, NPRL3, NR2F2, NRP1, NSD1, NSMCE2, NT5C2, NUP160, NUP88, OGA, OLA1, OPHN1, PABPC1, PAN3,
PAPOLA, PARP4, PAWR, PCM1, PDAP1, PDE8A, PDLIM5, PEX26, PGR, PHF20, PICALM, PIK3C2A, POLG2, POLH, POLR1A, POLR1D, POTEF, PPA2, PPFIA1, PPM1A, PPM1G, PPP2R5E, PPP3CA, PPP3CB, PRC1,
PRDX4, PREX1, PRICKLE2, PRKCH, PRKCZ, PRKX, PRLR, PRRC2C, PSMA2, PSMA5, PSMA7, PSMB4, PSMD1, PSMD4, PSME4, PTEN, PTGES2, PTK2, PTP4A2, PTPN1, PTPN13, PTPN2, PUM2, PUS7, R3HDM1,
RAB22A, RAB33B, RABEP1, RABGAP1L, RABL6, RAD51C, RALGAPA2, RANBP1, RBBP7, RBL1, RBM15, RBM25, RCAN2, RERE, REV3L, RHOC, RHPN2, RMND1, RNF38, RPL11, RPL13A, RPL15, RPL19, RPL23A, RPL27A,
RPL35, RPL4, RPL7A, RPL8, RPLP0, RPLP1, RPS18, RPS2, RPS3A, RPS5, RPS7, RPS8, RRP1B, RTF2, SARAF, SASH1, SBF2, SCFD1, SDC1, SDK1, SEC24B, SEC62, SENP6, SEPTIN9, SERBP1,
SERP1, SERPINE1, SETD2, SETD3, SEZ6L2, SF3B1, SGK3, SHANK2, SHISA9, SIPA1L1, SLC20A2, SLC25A24, SLC27A2, SLC29A2, SLC31A1, SLC38A1, SLC39A11, SLC39A6, SLC39A9, SLC7A2, SLIRP, SMC6, SMG7, SNX2, SNX8,
SOX4, SP3, SPATA17, SPATS2L, SPRED2, SPTBN1, SQLE, SRRM2, SSH2, SSR4, STIL, STYXL1, SUPT16H, SYNE2, TAC4, TACC2, TANC2, TAOK1, TAOK3, TAPBP, TBL1X, TCF20, TEAD1, TET1, TFF1,
TFF3, THOC2, THRB, TJP1, TLK1, TM9SF2, TMBIM6, TMEM150C, TMOD3, TMPRSS4, TNFRSF12A, TOB1, TPI1, TPST1, TRAPPC10, TRAPPC9, TRIM33, TRIM37, TRIM56, TRIM66, TRPM7, TRPS1, TTC28, TTC3, TUBB,
TXN2, UBE2G2, UBE2I, UBE2R2, UBE2Z, UBR3, UBTD2, UBTF, UFL1, UGCG, UGDH, UNK, URI1, USP22, USP32, USP34, USP36, USP48, UTP20, VCP, VEZT, VOPP1, VPS13B, VPS72, WASHC4,
WDR26, WDR45B, WWP1, XBP1, XPO1, XRCC6, XRN2, YME1L1, ZBTB11, ZBTB35, ZC3HAV1, ZFAND3, ZHX3, ZKSCAN1, ZMYND8, ZNF185, ZNF217, ZNF280D, ZNF292, ZNF335, ZNF609, ZNF736, ZNF804B, ZSWIM6, ZZZ3

Down-regulated or lower (500):
HLA-E, SCMH1, DDX27, CFAP44, INPP4B, TOB2, NEDD9, DDHD1, SLC35A4, NUMA1, ARSG, MGAT5, FOCAD, NEO1, RNF115, RNF216, ITGB4, RSF1, UBE3C, CPA6, SGPL1, GK5, VPS51, FUBP1, HSPB1,
NRG3, TNRC18, ATAD2, SCAMP2, IFI6, CARMIL1, LUC7L, CLDN3, NHSL1, ZNF346, NAALADL2, UBA2, STK4, PRPF6, NOP53, TAF3, TJP3, COBL, DDX56, REPS1, GAPDH, XPO4, PRKCA, FOXJ3, NFATC2IP,
ESYT2, UPF3B, RACK1, WIPF1, KRT8, PLEKHA6, GMCL1, YLPM1, ABHD12, STK24, SRSF4, THSD4, PCMT1, ABCB9, MYADM, RBM26, ANKS1A, P4HB, PLEC, TUBD1, TGFB2, CAV1, PRKCI, SLC1A5, CADM1,
SLC25A43, DPEP2, ATP5MC2, TOM1L2, LTBP1, CTSD, NFX1, LRCH3, SP2, TM9SF3, PRKDC, PPP4R3B, PLEKHA7, CEMIP2, ZFAND6, RARA, STRN3, LPAR2, TMEM164, GPRC5A, HNRNPAB, CACUL1, FKBP4, MTCL2, RNGTT,
ARID5B, RHOBTB3, INTS6, ARL15, NT5DC1, TYW1B, SLC44A1, NFAT5, CDC42, HNRNPA2B1, THADA, IGFBP5, IVD, SUMO2, SLC24A3, NUP107, RPL18, TET2, DYM, SLF2, PTPRF, ROBO1, B4GALT1, GTF2IRD2B, LARGE1,
RAD21, PSEN1, EMP2, NCOR1, H2AC6, WASHC5, NCAPD2, SCAF11, GGA2, GNPNAT1, AP1M2, RPS28, PDSS2, MORC2, ATP1B3, CYB561, ATIC, DNM2, RPS21, MPP3, CSTPP1, TMEM63A, NBPF11, BMAL2, RDX,
FRYL, SIN3A, NUDCD3, METAP2, GAPVD1, RPS27A, FRS2, IDH2, STRBP, TBC1D32, GLRA3, JUP, MKNK2, PKM, PTPN4, KDM7A, BCAS3, ATP11B, ERBB4, DCDC2, TEX14, WWOX, EIF4G1, RNASE3, YBX3,
SUCO, TNFAIP8, NPTN, FDPS, HEATR5A, WDR59, RPRD2, USP25, NR4A1, APP, KIAA0825, TMSB10, PLCB1, CLIC4, PTPN14, CLASP1, FANCM, UGGT2, VCL, HEXA, NECAB1, CHLSN, LRCH1, CCSER1, SGO2,
THEM6, ZNF592, NUP214, RPS6, RBM8A, TMED8, TTC19, ACTN4, PIGL, SPINT1, RALGPS2, FAU, ACTG1, PITPNC1, FRA10AC1, ANXA2, DHCR7, BCL2, MAP3K1, EML5, DAGLB, KIAA1671, TMED10, FARS2, QPCTL,
NUP153, ZBTB4, NEK7, WDR41, HCFC1, YWHAG, TNRC6B, MECP2, MYL6, CTPS2, AP2A1, SERPINA2, PRKD2, KLF6, EPS15L1, ATP9A, PARD6B, AFAP1, CDK4, ARHGEF12, IGFBP4, ATP11C, SNX29, PIGU, BICDL1,
SEC63, RAB7A, MGRN1, MAML3, ACTR10, SNRPA, NIBAN2, TRIM28, EIF5B, GIGYF2, PTPRK, SRRT, SYNGAP1, PPIG, ELF2, VAPB, NFIB, HS3ST3A1, ACTN1, AACS, RPL36A, DICER1, CENPP, PHYKPL, RAB1A,
CRYBG1, SFMBT2, ANXA4, BRIP1, CCND1, SRPK2, MCU, S100A10, UVRAG, SLTM, EYA2, LMNA, PARN, PKN2, CRY1, MPP2, ATOSA, FANCI, SKA2, MRPS21, KYNU, CDC42BPA, ALCAM, FBXO33, MYO6,
DAPK3, AP2M1, EEF1A2, LDLRAD4, HERPUD2, PXDN, MAPK3, SPTAN1, TRA2A, DRC8, KDM3B, CRTC3, CYP1B1, CD151, RNF41, LRRC1, EDEM3, YWHAZ, ARID1B, NRDC, NRCAM, RFWD3, CASK, GALNTL6, ZDHHC17,
ZNF654, NCOA1, AREG, NUP98, BCAS1, TTL, PPIB, EHMT1, ZNF148, PHACTR4, ATXN7L1, PRKAG2, MBD5, CAMK2D, NBEAL1, RGS6, PBX3, LITAF, STMN1, INTS1, ADAMTS19, MAP3K3, DMXL2, KLHL20, ESCO1,
DHDDS, RB1CC1, SCUBE2, IGSF1, LRP1B, MARCHF1, UBA52, RAB31, ZMYM2, PATJ, TSEN2, RPL30, SETX, CTNNA1, SLC25A26, FANCC, KPNA6, BTAF1, AGO2, ESRP1, TENT2, PDXK, ARHGAP1, NRIP1, BFAR,
CMTM6, CPLANE1, LGALS3, HECTD1, ABHD2, ZNF500, SETD5, GTF2F1, ZDHHC13, SRRM1, TNPO2, APPBP2, DNASE2, PACS1, ZC3H14, PSPC1, MYO1D, COQ10B, PIAS1, UBC, TPD52, JARID2, PCDH7, LLGL2, WWC1,
DNASE1L1, KDM5B, PODXL, SUCLG2, UBE2B, KRT19, PALB2, YWHAB, KCMF1, AK1, RALGPS1, ELOF1, HIF1A, HERC2, MALRD1, LPCAT1, SPPL3, HOMER2, SAMD8, TIMP3, KNL1, RFX3, RPS25, NFATC2, TMTC3,
GALK2, PPP4R1, PNISR, KRT18, MACROH2A1, LPP, MGP, AMBRA1, RPL18A, PLCG1, PRRC2B, E2F6, SF3B3, CHEK2, LRMDA, EPB41, BDP1, TTLL10, DAAM1, DECR1, RUNX1, SHROOM3, STAM2, SEMA3C, IGF1R,
ERC2, ZNF638, SLC6A6, GOLGA2, NPAS3, RHEB, ZC3H18, SAP30BP, DNAJB6, GNAQ, ERRFI1, PPP2R2D, ZHX2, RPL35A, SERINC5, MORF4L2, YWHAE, CENPB, RAB6A, PFN1, NR6A1, ARHGAP11B, RPL14, PLK2, MARCKSL1,
AMZ1, TMCC1, DNMT1, OTUD7B, ITGAV, PSMD6, PHF21A, FZR1, IQGAP1, ZMYND11, CCDC170, GRB2, AHCTF1, GPATCH8, SULF2, UBE2M, KDM2B, CORO1B, CDH18, RPL37A, UBR2, STK38, SRBD1, MAST4, CTNNA3
